CPC006 A375 24H-BRD-K45399554-10.0
Homo sapiens, Enrichr library LINCS L1000 Chem Pert

Set type: genes differentially expressed after treatment with a drug or compound
Resource: https://clue.io/

Up-regulated or higher (73):
- ABHD5 (abhydrolase domain containing 5, lysophosphatidic acid acyltransferase)
- ABL1 (ABL proto-oncogene 1, non-receptor tyrosine kinase)
- ACBD3 (acyl-CoA binding domain containing 3)
- AKR1A1 (aldo-keto reductase family 1 member A1)
- AKR1C2 (aldo-keto reductase family 1 member C2)
- ARHGAP12 (Rho GTPase activating protein 12)
- ARHGAP28 (Rho GTPase activating protein 28)
- ARID4B (AT-rich interaction domain 4B)
- ASPH (aspartate beta-hydroxylase)
- B4GALT4 (beta-1,4-galactosyltransferase 4)
- BHLHE40 (basic helix-loop-helix family member e40)
- BUB1 (BUB1 mitotic checkpoint serine/threonine kinase)
- CA12 (carbonic anhydrase 12)
- CACNA1D (calcium voltage-gated channel subunit alpha1 D)
- CACYBP (calcyclin binding protein)
- CBFA2T2 (CBFA2/RUNX1 partner transcriptional co-repressor 2)
- CBLL1 (Cbl proto-oncogene like 1)
- CCL8 (C-C motif chemokine ligand 8)
- CDC20 (cell division cycle 20)
- CDK2 (cyclin dependent kinase 2)
- CDK2AP1 (cyclin dependent kinase 2 associated protein 1)
- CDK4 (cyclin dependent kinase 4)
- CDS2 (CDP-diacylglycerol synthase 2)
- CEP97 (centrosomal protein 97)
- CFAP45 (cilia and flagella associated protein 45)
- CHRDL1 (chordin like 1)
- CHRND (cholinergic receptor nicotinic delta subunit)
- CIAPIN1 (cytokine induced apoptosis inhibitor 1)
- CIZ1 (CDKN1A interacting zinc finger protein 1)
- CLCN7 (Cl-/H+ antiporter 7)
- CLPX (caseinolytic mitochondrial matrix peptidase chaperone subunit X)
- CLTA (clathrin light chain A)
- COL1A1 (collagen type I alpha 1 chain)
- CR2 (complement C3d receptor 2)
- CRISP1 (cysteine rich secretory protein 1)
- CXCL11 (C-X-C motif chemokine ligand 11)
- DCAF6 (DDB1 and CUL4 associated factor 6)
- DLGAP1 (DLG associated protein 1)
- DLGAP4 (DLG associated protein 4)
- DNAJC9 (DnaJ heat shock protein family (Hsp40) member C9)
- DNMT3L (DNA methyltransferase 3 like)
- DUSP22 (dual specificity phosphatase 22)
- EIF1AX (eukaryotic translation initiation factor 1A X-linked)
- EP400 (E1A binding protein p400)
- EPPK1 (epiplakin 1)
- EPRS1 (glutamyl-prolyl-tRNA synthetase 1)
- ETS2 (ETS proto-oncogene 2, transcription factor)
- FAIM (Fas apoptotic inhibitory molecule)
- FICD (FIC domain protein adenylyltransferase)
- GHR (growth hormone receptor)
- GMNN (geminin DNA replication inhibitor)
- GNB5 (G protein subunit beta 5)
- GPR12 (G protein-coupled receptor 12)
- GUCY1B1 (guanylate cyclase 1 soluble subunit beta 1)
- HBS1L (HBS1 like translational GTPase)
- HERC5 (HECT and RLD domain containing E3 ubiquitin protein ligase 5)
- HFE (homeostatic iron regulator)
- IGF1R (insulin like growth factor 1 receptor)
- ITGA2 (integrin subunit alpha 2)
- KCNA4 (potassium voltage-gated channel subfamily A member 4)
- MSH6 (mutS homolog 6)
- MX2 (MX dynamin like GTPase 2)
- NAXD (NAD(P)HX dehydratase)
- NOTCH1 (notch receptor 1)
- NR3C1 (nuclear receptor subfamily 3 group C member 1)
- OPRM1 (opioid receptor mu 1)
- PGM1 (phosphoglucomutase 1)
- PLCL2 (phospholipase C like 2)
- SPP1 (secreted phosphoprotein 1)
- TALDO1 (transaldolase 1)
- TANC2 (tetratricopeptide repeat, ankyrin repeat and coiled-coil containing 2)
- TENT4A (terminal nucleotidyltransferase 4A)
- TRIM2 (tripartite motif containing 2)

Down-regulated or lower (26):
- RNMT (RNA guanine-7 methyltransferase)
- ADGRE3 (adhesion G protein-coupled receptor E3)
- WASHC3 (WASH complex subunit 3)
- FAM234B (family with sequence similarity 234 member B)
- FOLH1 (folate hydrolase 1)
- SPDL1 (spindle apparatus coiled-coil protein 1)
- LOC100499177
- GPX7 (glutathione peroxidase 7)
- AGXT (alanine--glyoxylate aminotransferase)
- ITGA2B (integrin subunit alpha 2b)
- ATP6V1D (ATPase H+ transporting V1 subunit D)
- EED (embryonic ectoderm development)
- BAZ2A (bromodomain adjacent to zinc finger domain 2A)
- MACF1 (microtubule actin crosslinking factor 1)
- PTPRC (protein tyrosine phosphatase receptor type C)
- MELK (maternal embryonic leucine zipper kinase)
- P2RY2 (purinergic receptor P2Y2)
- NPY (neuropeptide Y)
- RAB11B (RAB11B, member RAS oncogene family)
- QTGAL (queuosine-tRNA galactosyltransferase)
- H2AC8 (H2A clustered histone 8)
- CDC6 (cell division cycle 6)
- MBNL1 (muscleblind like splicing regulator 1)
- CHRNA4 (cholinergic receptor nicotinic alpha 4 subunit)
- KIFBP (kinesin family binding protein)
- PIGB (phosphatidylinositol glycan anchor biosynthesis class B)
